Organism: Homo sapiens
Source: Harmonizome dataset NIBR DRUG-seq U2OS MoA Box Gene Expression Profiles
Set type: drug perturbation
Association: gene-drug perturbation associations by differential expression of gene following drug perturbation
Measurement: gene expression by RNA-seq

Increased expression (6):
- RPL35 (ribosomal protein L35)
- RPLP2 (ribosomal protein lateral stalk subunit P2)
- ZNF384 (zinc finger protein 384)
- MYL6 (myosin light chain 6)
- EIF3K (eukaryotic translation initiation factor 3 subunit K)
- CLSTN1 (calsyntenin 1)

Decreased expression (1):
TGFBR2

Set: AA-98-PM63_1uM
Dose=1uM, Levodopa, Dopamine Precursors targeting DRD1, DRD2, DRD3, DRD4, DRD5 (Novartis, 6047)
Link: https://pubchem.ncbi.nlm.nih.gov/compound/6047
